# Procainamide (hydrochloride)_A549

Organism: Homo sapiens
Source: Harmonizome dataset Tahoe Therapeutics Tahoe 100M Perturbation Atlas
Set type: drug perturbation
Association: gene-drug perturbation associations by differential expression of gene following drug perturbation
Measurement: gene expression by RNA-seq

Procainamide (hydrochloride) perturbation in A549 cell line (Tahoe Therapeutics)

Increased expression (100):
- AKAP12 (A-kinase anchoring protein 12)
- HSP90AB1 (heat shock protein 90 alpha family class B member 1)
- UACA (uveal autoantigen with coiled-coil domains and ankyrin repeats)
- MSN (moesin)
- ZFP36 (ZFP36 zinc finger CCCH-type)
- RPL21 (ribosomal protein L21)
- MT2A (metallothionein 2A)
- PCBP2 (poly(rC) binding protein 2)
- FOSL1 (FOS like 1, AP-1 transcription factor subunit)
- GBE1 (1,4-alpha-glucan branching enzyme 1)
- RPS2 (ribosomal protein S2)
- NPM1 (nucleophosmin 1)
- BTG1 (BTG anti-proliferation factor 1)
- ANP32B (acidic nuclear phosphoprotein 32 family member B)
- PRRC2C (proline rich coiled-coil 2C)
- RB1CC1 (RB1 inducible coiled-coil 1)
- RTN4 (reticulon 4)
- KTN1 (kinectin 1)
- TBK1 (TANK binding kinase 1)
- RPS7 (ribosomal protein S7)
- RPS12 (ribosomal protein S12)
- GOLGA4 (golgin A4)
- DGKD (diacylglycerol kinase delta)
- SETD5 (SET domain containing 5)
- WDR43 (WD repeat domain 43)
- TOP2A (DNA topoisomerase II alpha)
- HDGF (heparin binding growth factor)
- HSP90AA1 (heat shock protein 90 alpha family class A member 1)
- CLU (clusterin)
- RNF145 (ring finger protein 145)
- RARS1 (arginyl-tRNA synthetase 1)
- ANKRD11 (ankyrin repeat domain 11)
- BABAM2 (BRISC and BRCA1 A complex member 2)
- TMF1 (TATA element modulatory factor 1)
- TMEM165 (transmembrane protein 165)
- PTBP2 (polypyrimidine tract binding protein 2)
- ANXA5 (annexin A5)
- BNIP3 (BCL2 interacting protein 3)
- PNISR (PNN interacting serine and arginine rich protein)
- VMP1 (vacuole membrane protein 1)
- IBTK (inhibitor of Bruton tyrosine kinase)
- SCFD1 (sec1 family domain containing 1)
- UBA6 (ubiquitin like modifier activating enzyme 6)
- FAM13A (family with sequence similarity 13 member A)
- ADAM17 (ADAM metallopeptidase domain 17)
- SSRP1 (structure specific recognition protein 1)
- PABPC1 (poly(A) binding protein cytoplasmic 1)
- CXCL8 (C-X-C motif chemokine ligand 8)
- STAT3 (signal transducer and activator of transcription 3)
- HADHA (hydroxyacyl-CoA dehydrogenase trifunctional multienzyme complex subunit alpha)
- PPFIBP1 (PPFIB scaffold protein 1)
- PNN (pinin, desmosome associated protein)
- ESYT2 (extended synaptotagmin 2)
- SRSF11 (serine and arginine rich splicing factor 11)
- HILPDA (hypoxia inducible lipid droplet associated)
- SRRM2 (serine/arginine repetitive matrix 2)
- STC1 (stanniocalcin 1)
- CCNL1 (cyclin L1)
- ATRX (ATRX chromatin remodeler)
- ZNF292 (zinc finger protein 292)
- SREK1 (splicing regulatory glutamic acid and lysine rich protein 1)
- H1-2 (H1.2 linker histone, cluster member)
- HNRNPDL (heterogeneous nuclear ribonucleoprotein D like)
- KARS1 (lysyl-tRNA synthetase 1)
- KDELR1 (KDEL endoplasmic reticulum protein retention receptor 1)
- SRP54 (signal recognition particle 54)
- P4HA1 (prolyl 4-hydroxylase subunit alpha 1)
- CSNK1A1 (casein kinase 1 alpha 1)
- TMEM87A (transmembrane protein 87A)
- HNRNPR (heterogeneous nuclear ribonucleoprotein R)
- DENR (density regulated re-initiation and release factor)
- PDCD5 (programmed cell death 5)
- SET (SET nuclear proto-oncogene)
- SKIC3 (SKI3 subunit of superkiller complex)
- ARFGEF3 (ARFGEF family member 3)
- EIF4B (eukaryotic translation initiation factor 4B)
- TOP1 (DNA topoisomerase I)
- VIRMA (vir like m6A methyltransferase associated)
- SRRM1 (serine and arginine repetitive matrix 1)
- GOLPH3 (golgi phosphoprotein 3)
- NUP153 (nucleoporin 153)
- TAF15 (TATA-box binding protein associated factor 15)
- PRPF40A (pre-mRNA processing factor 40A)
- TMEM41B (transmembrane protein 41B)
- AUTS2 (activator of transcription and developmental regulator AUTS2)
- MFF (mitochondrial fission factor)
- PTBP3 (polypyrimidine tract binding protein 3)
- MAPK1IP1L (mitogen-activated protein kinase 1 interacting protein 1 like)
- AKT3 (AKT serine/threonine kinase 3)
- UBE2V2 (ubiquitin conjugating enzyme E2 V2)
- CAPZA1 (capping actin protein of muscle Z-line subunit alpha 1)
- SP3 (Sp3 transcription factor)
- ETS1 (ETS proto-oncogene 1, transcription factor)
- THUMPD2 (THUMP domain 2 tRNA and snRNA guanosine methyltransferase)
- MTSS1 (MTSS I-BAR domain containing 1)
- CDC27 (cell division cycle 27)
- IFNAR2 (interferon alpha and beta receptor subunit 2)
- MNAT1 (MNAT1 component of CDK activating kinase)
- LUC7L3 (LUC7 like 3 pre-mRNA splicing factor)
- UGCG (UDP-glucose ceramide glucosyltransferase)

Decreased expression (100):
GAPDH ACTG1 FTL TMSB10 ANXA2 FTH1 RPLP1 PAPPA VIM KYNU UBC PDE10A ACTN4 HSPA5 ALDH1A1 ASPH EXT1 RNF213 PTMA TPT1 AHNAK TXNRD1 LOC112694756 PDE4D IGF1R
THSD4 TKT PKM PHLDB2 RPS24 FNDC3B SOD2 OSMR ZSWIM6 KDM3A EEF2 EIF4A1 EFNA5 NDRG1 SPTBN1 SEMA4B SMAD3 EIF1 ARIH1 S100A6 LDHA ZBTB20 EHBP1 CD55 HSP90B1
RPL4 RPS16 PGK1 AKR1C2 CA12 RPL35A CYP24A1 PARD3 BHLHE40 FLNA APP RPS27A S100A10 MKLN1 TM4SF1 ABL2 RPL12 IGFBP3 DYNC1H1 CANX RPS5 TNS3 IGFBP4 SCD NCOA7
KRT7 NAP1L1 RPL8 RPL26 COXFA4L3 TMSB4X ERO1A PLEC RPL28 CSGALNACT1 KRT18 GLIS3 GRB10 CRIM1 KCTD9 MORF4L2 HDLBP ZNF207 RPS4X KPNB1 RAD21 RAB10 PARP14 SMAD2 USP3
